# CPC011 HT29 6H-triptolide-10.0

Organism: Homo sapiens
Source: Enrichr library LINCS L1000 Chem Pert
Set type: genes differentially expressed after treatment with a drug or compound
Resource: https://clue.io/

Up-regulated or higher (60):
ATP6V0A1, GYG2, COCH, ABCC3, DCAF11, INF2, CYP1A2, GABRP, CCR1, TP53AIP1, DPY19L2P2, AP2B1, KRT84, AGPAT1, CPSF7, DPT, IER3IP1, LDB1, COPE, AGER, ING1, NOP14-AS1, ABCD1, ECEL1, CPNE6,
KDSR, C2orf68, PTMA, CNPPD1, DMAC2, ERAL1, LHCGR, EIF3G, PKP3, COL4A3, PATZ1, EPS8L2, AGRN, NPM1, PIN1, ANGPT2, DNPH1, TGFB2, SMARCA4, NOL3, TCF12, CDK10, NRP1, DOCK9, ACTG1,
LIMK2, NPY, ARHGDIA, RADX, HUS1, ADRB2, APOA1, CAPN9, CLCN4, IL22RA1

Down-regulated or lower (168):
CCDC30, FKSG49, FUBP3, IFNA2, PSMD2, NALF2, COL9A2, DAP, RAB3GAP1, COPS8, C6orf120, PSMC6, SGCB, EIF4E2, SOX11, CA4, CARMIL1, SH3BP5, EDA, SMNDC1, COPZ2, COL8A1, SESN1, SLC19A4P, DMAC2L,
CA12, ADAMTS7, CCKBR, CD180, PLCB3, MYL9, HROB, SPAG7, OXA1L, APLP2, HMX1, ANXA4, AGRP, ANGPTL2, IGHM, CYLD, C3, GUCA1A, NREP, LIPA, ADCY10, NNT, EML3, NUS1P3, AIDA,
COIL, EGFR, PHGDH, CNIH1, FOLR1, AASS, RECK, ARID5B, ELAC1, GNA12, ICAM3, HIKESHI, ASMTL-AS1, BSPRY, TP53BP1, KIF14, DDIT4, ATG4B, HSPH1, FN1, FAM149B1, PRKACA, FNBP1, FTCD, AUH,
ANKRD36BP2, AIPL1, NOP16, DYSF, CALU, GALNT11, PSMD10, IPO7, SERPINA6, FBXL6, ANXA5, CCL5, EED, FOXC2, GLYR1, C1orf54, HDAC6, GJB1, NPR1, ABCA5, GGTLC2, ANPEP, CCT8, MNAT1, ICAM1,
GTF3C5, AKAP13, JADE2, DAXX, ABCA1, ARHGAP25, GAS2L1, DICER1, RPN1, ARHGAP28, GRIN2C, DCTD, AURKA, DDX4, LPGAT1, STAT3, EVL, ARG2, HS3ST1, AQP1, CCR9, COL10A1, GABRA4, KLHL21, ARHGAP32,
CTRL, ASAH1, JPT2, CYP7B1, DNAJA3, ABCF1, DHRS2, CHIC2, TASOR2, ZNF586, PPIL2, HAND2, ALX3, FKBP4, JMJD6, CASP3, PRPF31, FLNB, MELK, GAL, DPP6, STAT5B, HEG1, HLA-C, METRN,
HIF1AN, HLTF, TOMM70, HNRNPD, CHTOP, ATP8B4, HCG4B, CYP27B1, ZNF862, NAXD, BIN3-IT1, ATP9A, AMDHD2, MAP2K5, CYRIA, ABCA6, EDNRB, DOK5
